Organism: Mus musculus
Source: Enrichr library HDSigDB Mouse 2021
Set type: gene signatures collected for Huntington's disease research
Resource: https://www.hdinhd.org/

Genes (26):
- Celsr2 (cadherin, EGF LAG seven-pass G-type receptor 2)
- Lrp2 (low density lipoprotein receptor-related protein 2)
- Crabp1 (cellular retinoic acid binding protein I)
- Cap2 (cyclase associated actin cytoskeleton regulatory protein 2)
- Tnc (tenascin C)
- Nes (nestin)
- Dmrta2 (doublesex and mab-3 related transcription factor like family A2)
- Bmper (BMP-binding endothelial regulator)
- Reep2 (receptor accessory protein 2)
- Inhbb (inhibin beta-B)
- Klhl29 (kelch-like 29)
- Sema5b (sema domain, seven thrombospondin repeats (type 1 and type 1-like), transmembrane domain (TM) and short cytoplasmic domain, (semaphorin) 5B)
- Arfgef3 (ARFGEF family member 3)
- Podxl (podocalyxin-like)
- Pax2 (paired box 2)
- Acta2 (actin alpha 2, smooth muscle, aorta)
- Megf10 (multiple EGF-like-domains 10)
- Fndc1 (fibronectin type III domain containing 1)
- Adamtsl3 (ADAMTS-like 3)
- Fras1 (Fraser extracellular matrix complex subunit 1)
- Hook1 (hook microtubule tethering protein 1)
- Casq1 (calsequestrin 1)
- Igfbp5 (insulin-like growth factor binding protein 5)
- Unc5b (unc-5 netrin receptor B)
- Slc13a1 (solute carrier family 13 (sodium/sulfate symporters), member 1)
- Pdgfb (platelet derived growth factor subunit B)

Gene list: Genes Changed In Haloperidol Treated STHdhQ111 Vs Control GSE129143
Study: GSE129143
